Cobimetinib_SW 1271
Homo sapiens, Harmonizome dataset Tahoe Therapeutics Tahoe 100M Perturbation Atlas

Cobimetinib perturbation in SW 1271 cell line (Tahoe Therapeutics)

Set type: drug perturbation
Association: gene-drug perturbation associations by differential expression of gene following drug perturbation
Measurement: gene expression by RNA-seq

Increased expression (100):
DSCAM ZNF292 SMYD3 MBNL2 TXNRD1 ARL15 GAPDH NAP1L1 TPX2 IGFBP3 RDX WAC MTREX TOP2A ATXN2 DENND4A ARL6IP1 DST NAMPT KIAA1958 PDPK1 GGNBP2 MAP3K2 IMMP2L GPRC5A
TBC1D5 STAT1 NBEA UBR5 CSNK1A1 PPP6R3 BABAM2 RIGI USP37 GPC6 EXT1 SET TMEM135 PUM2 USP12 APOLD1 SLFN11 SPPL3 RPL23 SEC62 FAM13A UBE2B ERBIN MTCH2 DYNC1I2
CENPP FNIP1 RALGAPA2 PHF3 B2M WDR26 BAZ2B XPO1 TNKS LRBA KMT2E RTN4 RHOBTB3 RNMT PRKD1 FAF1 RPS12 ZBTB10 FBXL17 SYNE2 RFC3 TRA2A WWOX ANKHD1 NR2C2
BAZ2A SETD5 R3HDM1 SBF2 SKIC3 YBX3 CABIN1 NR6A1 CAB39 HBS1L KANSL1 MMP16 MED13 SEPTIN2 GOLIM4 ANKRD12 LDHB MTDH KLHL24 SAR1B POGLUT3 HECTD1 PABPC1 SLC35F5 SBNO2

Decreased expression (100):
- FNDC3B (fibronectin type III domain containing 3B)
- HMGA2 (high mobility group AT-hook 2)
- HSPA5 (heat shock protein family A (Hsp70) member 5)
- ERRFI1 (ERBB receptor feedback inhibitor 1)
- LOC112694756 (uncharaterized LOC112694756)
- PALM2AKAP2 (PALM2 and AKAP2 fusion)
- TPT1 (tumor protein, translationally-controlled 1)
- ANKRD11 (ankyrin repeat domain 11)
- MT2A (metallothionein 2A)
- CD44 (CD44 molecule (IN blood group))
- AHNAK (AHNAK nucleoprotein)
- NT5E (5'-nucleotidase ecto)
- MAPKAP1 (MAPK associated protein 1)
- VIM (vimentin)
- AKAP13 (A-kinase anchoring protein 13)
- SERPINE2 (serpin family E member 2)
- TM4SF1 (transmembrane 4 L six family member 1)
- ARPC2 (actin related protein 2/3 complex subunit 2)
- TMSB10 (thymosin beta 10)
- SLC4A7 (solute carrier family 4 member 7)
- PKM (pyruvate kinase M1/2)
- IQGAP1 (IQ motif containing GTPase activating protein 1)
- EGR1 (early growth response 1)
- AKT3 (AKT serine/threonine kinase 3)
- MCL1 (MCL1 apoptosis regulator, BCL2 family member)
- PITPNC1 (phosphatidylinositol transfer protein cytoplasmic 1)
- SMAD3 (SMAD family member 3)
- LDHA (lactate dehydrogenase A)
- CALU (calumenin)
- FLNA (filamin A)
- ERO1A (endoplasmic reticulum oxidoreductase 1 alpha)
- PLOD2 (procollagen-lysine,2-oxoglutarate 5-dioxygenase 2)
- HNRNPC (heterogeneous nuclear ribonucleoprotein C)
- ANGPTL4 (angiopoietin like 4)
- CD55 (CD55 molecule (Cromer blood group))
- PRR16 (proline rich 16)
- DTNA (dystrobrevin alpha)
- BZW1 (basic leucine zipper and W2 domains 1)
- NF1 (neurofibromin 1)
- NIPBL (NIPBL cohesin loading factor)
- PPFIBP1 (PPFIB scaffold protein 1)
- FLNB (filamin B)
- MCTP1 (multiple C2 and transmembrane domain containing 1)
- CCNY (cyclin Y)
- ITGA2 (integrin subunit alpha 2)
- ASPH (aspartate beta-hydroxylase)
- CDCP1 (CUB domain containing protein 1)
- BTG1 (BTG anti-proliferation factor 1)
- ERC2 (ELKS/RAB6-interacting/CAST family member 2)
- POTEF (POTE ankyrin domain family member F)
- ABL2 (ABL proto-oncogene 2, non-receptor tyrosine kinase)
- PCED1B (PC-esterase domain containing 1B)
- FTH1 (ferritin heavy chain 1)
- FMNL2 (formin like 2)
- INTS6 (integrator complex subunit 6)
- TPI1 (triosephosphate isomerase 1)
- MPRIP (myosin phosphatase Rho interacting protein)
- PYGL (glycogen phosphorylase L)
- UBC (ubiquitin C)
- SDC4 (syndecan 4)
- SETX (senataxin)
- DDX5 (DEAD-box helicase 5)
- DHX34 (DExH-box helicase 34)
- ATG7 (autophagy related 7)
- MACF1 (microtubule actin crosslinking factor 1)
- SVIL (supervillin)
- HSP90B1 (heat shock protein 90 beta family member 1)
- EP300 (EP300 lysine acetyltransferase)
- YWHAB (tyrosine 3-monooxygenase/tryptophan 5-monooxygenase activation protein beta)
- HNRNPA2B1 (heterogeneous nuclear ribonucleoprotein A2/B1)
- CALM1 (calmodulin 1)
- IL1RAP (interleukin 1 receptor accessory protein)
- CUL3 (cullin 3)
- KIF5B (kinesin family member 5B)
- SEMA3A (semaphorin 3A)
- HM13 (histocompatibility minor 13)
- DNER (delta/notch like EGF repeat containing)
- MYO9B (myosin IXB)
- EPAS1 (endothelial PAS domain protein 1)
- IGF2BP2 (insulin like growth factor 2 mRNA binding protein 2)
- ARHGAP18 (Rho GTPase activating protein 18)
- PCNX4 (pecanex 4)
- TRIP12 (thyroid hormone receptor interactor 12)
- EPN2 (epsin 2)
- LRCH3 (leucine rich repeats and calponin homology domain containing 3)
- SPRED2 (sprouty related EVH1 domain containing 2)
- BIRC3 (baculoviral IAP repeat containing 3)
- EXOC6B (exocyst complex component 6B)
- SRGAP1 (SLIT-ROBO Rho GTPase activating protein 1)
- PARP4 (poly(ADP-ribose) polymerase family member 4)
- PDGFA (platelet derived growth factor subunit A)
- RPS27A (ribosomal protein S27a)
- KCNMA1 (potassium calcium-activated channel subfamily M alpha 1)
- UGGT2 (UDP-glucose glycoprotein glucosyltransferase 2)
- NLK (nemo like kinase)
- IER3 (immediate early response 3)
- PTPN12 (protein tyrosine phosphatase non-receptor type 12)
- BRWD1 (bromodomain and WD repeat domain containing 1)
- PRG2 (proteoglycan 2, pro eosinophil major basic protein)
- RIOK3 (RIO kinase 3)
